# Losartan-1000 mg/kg in Water-Rat-Kidney-5d

Organism: Rattus norvegicus
Source: Enrichr library DrugMatrix
Set type: genes differentially expressed in rat or human cells and tissues after a compound
Resource: https://ntp.niehs.nih.gov/drugmatrix/

Up-regulated or higher (382):
Aadat Abhd14b Abhd17c Acaa1b Acaa2 Acadm Acox1 Acsl4 Acss2 Acta2 Adprs Adss2 Agxt2 Aifm1 Akr1a1 Akr1b15 Akr7a3 Aldh6a1 Amfr Ammecr1l Anp32e Anxa1 Arf4 Arid2 Arl2bp
Atad1 Atp1b1 Atp5mc3 Atp6ap2 B3GNT1 Bag2 Bcap31 Bkgd Bri3 Btbd1 Btf3 Btg2 Bzw1 C10h5orf15 C13h1orf115 C17h6orf62-ps1 C18h18orf32 C1qbp Calm3 Camta2 Canx Ccdc47 Ccl20 Ccn2 Cd63
Cd74 Cdc42 Cdc50b Cdh1 Cdk11bl1 Cdk19 Cdkn1a Cdv3l1 Cert1 Ces1c Chd1l Chmp5 Ciapin1 Cib1 Cipc Cisd1 Cldn3 Cltc Clu Cmpk1 Cndp1 Cnn3 Coa5 Col4a1 Col4a5
Col6a3 Comt Copb2 Cox7a2l Cpeb4 Cpt1a Crem Cryz Csrp1 Cstb Cth Cux1-ps1 Cxcl10 Cxcl12 Cxcl16 Cyb5a Cycs Cyp2e1 Cyp51 Dab2ip Ddc Ddx27 Ddx6 Degs1 Depp1
Dnaja2 Dnajb9 Dpp4 Dusp3 Dusp7 Echdc2 Eef1b2 Ehhadh Eif4a1 Eif4g2 Eif5 Emc3 Epb41l5 Epcam Ephx1 Ephx2 Esd Etf1 Etnk1 Ets2 F3 Fbxl5 Fhl1 Fkbp5 Fmo1
Folr1 G3bp2 Gadd45a Gars1 Gatm Gclc Gda Gdi2 Glul Gnpnat1 Golga7 Grem1 Gspt1 Gsr Gstm1 Gstp1 Gstt3 Hadh Hadhb Hao2 Hdac6 Herpud1 HIAT1 Hibadh Hif1a
Hipk1 HIST1H4B Hmgn1 Hmgn3 Hnrnpf Hnrnpk Hnrnpm Hopx Hsbp1 Hspbap1 Hypk Ifrd1 Irak2 Itm2c Itpa Itprid2 Ivns1abp Kcna2 Kdelr2 Kgd4 Klk1b3 Pnp Lamp1 Larp4b Lcn2
Ldha Litaf LOC120101643 Lrp2 Lrpap1 Lsm14a Ltbp4 Lypla2 Lyplal1 Maf1 Manba Map2k1 Mat2b Mbtps1 Me1 Mgat4b Mgp Minpp1 Mmp11 Mpc1 Mrfap1 Mrpl17 Mrpl43 Mrps12 Myh9
Nat8f3 Ndel1 Ndfip1 Ndrg1 Ndufa3 Nedd4 Nfe2l2 Cbfb Nherf1 Nit1 Nit2 Nme1 Npm1 Nsun2 Nudt16l1 Odc1 Osgin1 Pacc1 Pah Pan3 Pbld1 Pcbp1 Pck1 Pef1 Per1
Pex11a Pgam1 Pggt1b Phb2 Pkig Plac8 Plekhb2 Plpbp Plpp2 Plpp5 Pnpla2 Ppcs Ppfia4 Ppp1cb Ppp1r1a Ppp2ca Ppp2r1b Prdx1 Prpf4b Prps1 Psat1 Psmd2 Ptpn11 Ptprj Pttg1ip
Pyroxd2 Rab17 Rab6a Rack1 Rapgef5 Rarres2 Rbm39 Rbpms Rbpms2 Ren Retsat Rfk RGD1561181 RGD1564906 Rhbdf1 Rheb Rhoc Rhot1 Rin2 Rmnd5a Rnf10 Rnf19a Rnf5 Rnps1 Rock2
Rpl23 Rps11 Rps3a Rps6 Rps8 Rraga RT1-Da RT1-DMb Sdcbp Sdhb Sec11a Serp1 Sertad1 Sf3b2 Sfrp2 Sft2d1 Skap2 Slc19a1 Slc25a3 Slc25a33 Slc2a2 Slc30a9 Slc38a3 Slc3a1 Slc49a4
Slc4a4 Slc7a7 Smad4 Smagp Smim14 Snw1 Snx3 Snx5 Sparc Spcs3 Spp1 Spred2 Spsb1 Sptbn1 Sptlc1 Srsf5 Srxn1 St3gal6 Stard7 Stat3 Stradb Sub1 Dst Sumo3 Sypl1
Tagln2 Taldo1 Tcp1 Tff3 Tgif1 Thada Thnsl2 Timcc Tjp1 Tmed10 Tmed2 Tmem147 Tmem150a Tmem252 Tmem38b Tmem50a Tmlhe Tnfaip1 Tnfrsf12a Tns1 Tomm22 Tpm4 Tprg1l Tpt1 Tram1
Trappc1 Trim28 Tsc22d1 Tsc22d3 Tsen34 Tspan3 Txn1 Txnip Uba2 Ube2b Ube2f Ube2j2 Ube2l3 Ube2z Ubqln1 Ugdh UGT1A6 Use1 Uso1 Usp2 Usp5 Vdac2 Vdac3 Vmp1 Wdr1
Wdr13 Wsb2 Ywhah Zc3h15-ps3 Zfand6 Zfp410 Zfp638

Down-regulated or lower (218):
Rassf5 Copg1 G6pc1 Rreb1 Hspa8 Sostdc1 Gc Nr2f2 Haao Nlgn2 Rpl6 Mvd Ccdc126 Fn3k Prph Smad5 Washc3 LOC120102456 Dpp7 Mrpl16 Acadl Anp32a Anpep Eef2 Atp5f1a
Inhbe Sars1 Camk2n1 Rbp1 Vps51 Rbbp7 Dcn Tfrc Psma4 Cryab Hnmt Hexa Ndufs6 Arhgef18 Rbis Ncbp1 Eci3 Ctsh Slc22a12 Fos Lamp2 Rpl32 Avpr2 Kctd6 Calb1
Bola1 Kmt5a Inmt Pgk1 Pfdn5 Nptxr Mpp1 Ankrd13c Espn Prdx2 Vegfa Rpl39 Nme2 Fahd2a Mbd3 Kmo Ndufs2 Med1 Cnot8 C13h1orf116 Lactb2 Rbm25l1 Dgkg Ndufa5 Coprs
Jade1 Ndufb7 Irf2bpl Popdc2 Rpl10 LOC100125365 Tubb4b Rpsa Alas2 Uqcc2 Stt3b Pecr Rpl35a LOC103690178 Atp5f1d Acy1 Glyatl2 Upb1 Hpn Slco1a1 Srrm2 Nrep Mrpl45 Spp2 Galnt11
Ghdc Gldc Enpep Mtarc2 Ufsp2 Slc4a2 Rps20 Defb1 Psph Nisch Fam98c Apcs Maf Prxl2b LOC302085 Banf1 Zfp36l1 Samm50 Bend5 Ccl2 Nubp1 Marcks Khk Hnrnpa1 Kmt2b
Dstn Chst10 Flna Fgf9 Dcxr Atp5po Mmp2 Ndufb8 Cmbl Papola Prodh2 Uap1l1 Gng13 Spop Id3 Ibsp Cops4 Gamt Acads Glod5 Hacl1 Gsta3 Rps17 Calml4 Rps15
Mrpl18 Macrod1 Slc22a2 Ankib1 Akr1b1 Tceal9 Pdzk1ip1 Dnajc15 Tmem183a Atp5mc1 Tyrobp Uckl1 Selenop Urod Ctsl Cib2 Mpst Psmc2 Hand1 Sert1 C5h1orf210 Cisd3 Rrp7a Iah1 Gclm
Tacr1 Hoga1 Atp5mf Pts RGD1565157 Fxyd2 Luc7l2 Pklr Wdfy1 Adora3 Nt5e Lage3 Mrps5 Polr2f Sft2d2 Hrg Cops6 Babam2 Uqcrh Son Dio1 Timm13 Nsmaf Xylb Id2
Gsta2 Baat Pabir1 Ndufb10 Rtl8a Cox7b Fth1 Chchd3 Scnm1 Nudt4 Apoe Cbx6 Csad Igfbp5 Acsm2 Ip6k1 Crocc Ndufv2
